Organism: Homo sapiens
Source: Enrichr library LINCS L1000 Chem Pert
Set type: genes differentially expressed after treatment with a drug or compound
Resource: https://clue.io/

Up-regulated or higher (71):
HAX1, STAMBP, ADH5, KIF22, BTN2A2, DNAJC22, ARHGAP25, TTC23, MRPL15, STK10, P4HTM, NAV2, ACTL7A, ITGB3, CCL25, LSM14A, CASP10, COQ8A, GNG5, CCL5, ANP32A, COL8A2, CRB1, DVL2, CD81,
GYS1, GAPDH, NYX, HEMK1, C2CD5, TCF12, SNCA, EP300, CASKIN2, CFH, XPNPEP1, CDHR1, CLN3, PTK2B, ASRGL1, CREB1, ANKRD12, SEC63, ADSL, ATP6V1E1, APEH, CDH3, ADCY2, BNC2, EZR,
EHMT1, ZWINT, ATP6V0E1, ABHD2, WSB1, USP14, PYCR3, ASMTL, RAB11FIP2, GATA1, EI24, NCR3, HSD17B11, PAGR1, EEF1D, GAPVD1, MAP2K2, TRIM13, FGA, CLCN3, SPEN

Down-regulated or lower (71):
ACAT2, ADRB2, AKAP13, APOA1, AQP7, ARFIP2, ARHGAP28, ATN1, ATP2B2, ATP6V0A1, B4GALT1, BCAT1, BCL7A, BTD, CA5BP1, CACNA1D, CCDC92, CCNC, CD207, CD7, CD8B, CDK19, CFLAR, CHML, CIB2,
CIRBP, CLCN7, CMAS, COL4A3, COMMD8, CXCR1, DENND3, DLEC1, DLGAP1, DR1, DRAM1, EPB41L1, EVL, EXT1, FBXO5, FLOT1, GPLD1, IDH2, ING2, IREB2, ITGA2B, ITPR1, KRIT1, LHCGR, LMF2,
LRP3, MRPS16, MRPS2, MTCL1, NMRK1, NOTCH1, NRIP2, NRIP3, OPLAH, PEX11A, PPID, PRAF2, RAI14, RETREG2, SNHG20, STK38, TICAM1, TMCO1, TSPAN6, WASF3, XK

Gene set: CPC009 MCF7 24H-BRD-K14788918-10.0
